Set: Benproperine (phosphate)_A549
Species: Homo sapiens
Database: Harmonizome dataset Tahoe Therapeutics Tahoe 100M Perturbation Atlas
Description: Benproperine (phosphate) perturbation in A549 cell line (Tahoe Therapeutics)
Set type: drug perturbation
Association: gene-drug perturbation associations by differential expression of gene following drug perturbation
Measurement: gene expression by RNA-seq

Increased expression (100):
- PCBP2 (poly(rC) binding protein 2)
- USP3 (ubiquitin specific peptidase 3)
- HELZ (helicase with zinc finger)
- PTPRJ (protein tyrosine phosphatase receptor type J)
- UBR5 (ubiquitin protein ligase E3 component n-recognin 5)
- ADAM17 (ADAM metallopeptidase domain 17)
- TNIP1 (TNFAIP3 interacting protein 1)
- UBA6 (ubiquitin like modifier activating enzyme 6)
- NAMPT (nicotinamide phosphoribosyltransferase)
- ADAM9 (ADAM metallopeptidase domain 9)
- FNDC3B (fibronectin type III domain containing 3B)
- NRIP1 (nuclear receptor interacting protein 1)
- ECT2 (epithelial cell transforming 2)
- NUP58 (nucleoporin 58)
- RBPJ (recombination signal binding protein for immunoglobulin kappa J region)
- NBAS (NBAS subunit of NRZ tethering complex)
- NAV2 (neuron navigator 2)
- SPAG9 (sperm associated antigen 9)
- RB1CC1 (RB1 inducible coiled-coil 1)
- WDR43 (WD repeat domain 43)
- TRIO (trio Rho guanine nucleotide exchange factor)
- EIF4G2 (eukaryotic translation initiation factor 4 gamma 2)
- HSP90AB1 (heat shock protein 90 alpha family class B member 1)
- SERPINE1 (serpin family E member 1)
- GPRC5A (G protein-coupled receptor class C group 5 member A)
- GLS2 (glutaminase 2)
- HSPD1 (heat shock protein family D (Hsp60) member 1)
- ATP13A3 (ATPase 13A3)
- ARL5B (ARF like GTPase 5B)
- AGFG1 (ArfGAP with FG repeats 1)
- BIRC6 (baculoviral IAP repeat containing 6)
- TFG (trafficking from ER to golgi regulator)
- USP9X (ubiquitin specific peptidase 9 X-linked)
- SPTBN1 (spectrin beta, non-erythrocytic 1)
- DGKD (diacylglycerol kinase delta)
- TBK1 (TANK binding kinase 1)
- ZNF292 (zinc finger protein 292)
- SOD2 (superoxide dismutase 2)
- MDM2 (MDM2 proto-oncogene)
- ITGB1 (integrin subunit beta 1)
- PRELID2 (PRELI domain containing 2)
- MYO1B (myosin IB)
- CASC3 (CASC3 exon junction complex subunit)
- PSME4 (proteasome activator subunit 4)
- SUCO (SUN domain containing ossification factor)
- VEZT (vezatin, adherens junctions transmembrane protein)
- TOP2A (DNA topoisomerase II alpha)
- KCTD9 (potassium channel tetramerization domain containing 9)
- BIRC3 (baculoviral IAP repeat containing 3)
- WAC (WW domain containing adaptor with coiled-coil)
- OLA1 (Obg like ATPase 1)
- LRPPRC (leucine rich pentatricopeptide repeat containing)
- QKI (QKI, KH domain containing RNA binding)
- MATR3 (matrin 3)
- AKT3 (AKT serine/threonine kinase 3)
- TXNRD1 (thioredoxin reductase 1)
- CHD1 (chromodomain helicase DNA binding protein 1)
- ERO1A (endoplasmic reticulum oxidoreductase 1 alpha)
- BTAF1 (B-TFIID TATA-box binding protein associated factor 1)
- CCNL1 (cyclin L1)
- ANLN (anillin, actin binding protein)
- TOP2B (DNA topoisomerase II beta)
- ARHGAP26 (Rho GTPase activating protein 26)
- HIF1A (hypoxia inducible factor 1 subunit alpha)
- CA8 (carbonic anhydrase 8 (inactive))
- GBE1 (1,4-alpha-glucan branching enzyme 1)
- UBA2 (ubiquitin like modifier activating enzyme 2)
- RNF145 (ring finger protein 145)
- HNRNPA1 (heterogeneous nuclear ribonucleoprotein A1)
- AHR (aryl hydrocarbon receptor)
- FAR1 (fatty acyl-CoA reductase 1)
- DMXL2 (Dmx like 2)
- HNRNPA3 (heterogeneous nuclear ribonucleoprotein A3)
- ETNK1 (ethanolamine kinase 1)
- DHX15 (DEAH-box helicase 15)
- NPM1 (nucleophosmin 1)
- MSN (moesin)
- AHCTF1 (AT-hook containing transcription factor 1)
- PDZD8 (PDZ domain containing 8)
- PICALM (phosphatidylinositol binding clathrin assembly protein)
- NGLY1 (N-glycanase 1)
- BIRC2 (baculoviral IAP repeat containing 2)
- RAD23B (RAD23 nucleotide excision repair protein B)
- MYOF (myoferlin)
- GOLGA4 (golgin A4)
- RTN4 (reticulon 4)
- KDM6A (lysine demethylase 6A)
- PDK3 (pyruvate dehydrogenase kinase 3)
- CNOT1 (CCR4-NOT transcription complex subunit 1)
- IMMP2L (inner mitochondrial membrane peptidase subunit 2)
- SFPQ (splicing factor proline and glutamine rich)
- LUC7L3 (LUC7 like 3 pre-mRNA splicing factor)
- INSIG2 (insulin induced gene 2)
- HERC1 (HECT and RLD domain containing E3 ubiquitin protein ligase family member 1)
- CYLD (CYLD lysine 63 deubiquitinase)
- EEF1A1 (eukaryotic translation elongation factor 1 alpha 1)
- PRKDC (protein kinase, DNA-activated, catalytic subunit)
- PRPF8 (pre-mRNA processing factor 8)
- CDC73 (cell division cycle 73)
- CEP192 (centrosomal protein 192)

Decreased expression (100):
- TMSB10 (thymosin beta 10)
- VIM (vimentin)
- GAPDH (glyceraldehyde-3-phosphate dehydrogenase)
- PDE4D (phosphodiesterase 4D)
- ACTG1 (actin gamma 1)
- AKAP12 (A-kinase anchoring protein 12)
- TPT1 (tumor protein, translationally-controlled 1)
- RPS19 (ribosomal protein S19)
- IGFBP3 (insulin like growth factor binding protein 3)
- NDRG1 (N-myc downstream regulated 1)
- EIF1 (eukaryotic translation initiation factor 1)
- RPS6 (ribosomal protein S6)
- RPLP1 (ribosomal protein lateral stalk subunit P1)
- PTMA (prothymosin alpha)
- FTL (ferritin light chain)
- IGFBP4 (insulin like growth factor binding protein 4)
- ANXA2 (annexin A2)
- PITPNC1 (phosphatidylinositol transfer protein cytoplasmic 1)
- EFNA5 (ephrin A5)
- RPS16 (ribosomal protein S16)
- MT2A (metallothionein 2A)
- RPS27A (ribosomal protein S27a)
- RPL37A (ribosomal protein L37a)
- S100A6 (S100 calcium binding protein A6)
- BASP1 (brain abundant membrane attached signal protein 1)
- KRT81 (keratin 81)
- RPS8 (ribosomal protein S8)
- RPL19 (ribosomal protein L19)
- RPL26 (ribosomal protein L26)
- RPL23 (ribosomal protein L23)
- RPL35A (ribosomal protein L35a)
- RPS24 (ribosomal protein S24)
- CD55 (CD55 molecule (Cromer blood group))
- CA12 (carbonic anhydrase 12)
- RPS13 (ribosomal protein S13)
- PAPPA (pappalysin 1)
- RPL31 (ribosomal protein L31)
- TM4SF1 (transmembrane 4 L six family member 1)
- RPLP2 (ribosomal protein lateral stalk subunit P2)
- RPS3 (ribosomal protein S3)
- EXT1 (exostosin glycosyltransferase 1)
- HSPA5 (heat shock protein family A (Hsp70) member 5)
- RPS29 (ribosomal protein S29)
- ATP1B1 (ATPase Na+/K+ transporting subunit beta 1)
- PHLDB2 (pleckstrin homology like domain family B member 2)
- DOCK5 (dedicator of cytokinesis 5)
- MYO1E (myosin IE)
- RNF213 (ring finger protein 213)
- STC1 (stanniocalcin 1)
- RPL28 (ribosomal protein L28)
- HSP90B1 (heat shock protein 90 beta family member 1)
- S100A10 (S100 calcium binding protein A10)
- THSD4 (thrombospondin type 1 domain containing 4)
- RPL12 (ribosomal protein L12)
- PDE10A (phosphodiesterase 10A)
- IFI6 (interferon alpha inducible protein 6)
- HLA-B (major histocompatibility complex, class I, B)
- SP100 (SP100 nuclear body protein)
- ZSWIM6 (zinc finger SWIM-type containing 6)
- RPL34 (ribosomal protein L34)
- RPL38 (ribosomal protein L38)
- ANXA4 (annexin A4)
- MCL1 (MCL1 apoptosis regulator, BCL2 family member)
- RPS17 (ribosomal protein S17)
- RPS11 (ribosomal protein S11)
- EHBP1 (EH domain binding protein 1)
- LRRFIP1 (LRR binding FLII interacting protein 1)
- ACTN4 (actinin alpha 4)
- RPS23 (ribosomal protein S23)
- RPL13A (ribosomal protein L13a)
- RPL7A (ribosomal protein L7a)
- AHNAK (AHNAK nucleoprotein)
- SQSTM1 (sequestosome 1)
- ZBTB20 (zinc finger and BTB domain containing 20)
- FBXO11 (F-box protein 11)
- RPS14 (ribosomal protein S14)
- AKR1C2 (aldo-keto reductase family 1 member C2)
- ALCAM (activated leukocyte cell adhesion molecule)
- IGFBP1 (insulin like growth factor binding protein 1)
- EGFR (epidermal growth factor receptor)
- PARP14 (poly(ADP-ribose) polymerase family member 14)
- GOLGB1 (golgin B1)
- LMNA (lamin A/C)
- BTG1 (BTG anti-proliferation factor 1)
- MAML3 (mastermind like transcriptional coactivator 3)
- B2M (beta-2-microglobulin)
- RPL36A (ribosomal protein L36a)
- RPL8 (ribosomal protein L8)
- SIPA1L3 (signal induced proliferation associated 1 like 3)
- VCL (vinculin)
- RPS27 (ribosomal protein S27)
- RPS12 (ribosomal protein S12)
- RIN2 (Ras and Rab interactor 2)
- ITGA2 (integrin subunit alpha 2)
- TPM4 (tropomyosin 4)
- RPL37 (ribosomal protein L37)
- RPS25 (ribosomal protein S25)
- PRKCA (protein kinase C alpha)
- ZMYND8 (zinc finger MYND-type containing 8)
- CSGALNACT1 (chondroitin sulfate N-acetylgalactosaminyltransferase 1)
